# GSE153871 4 V 2 CYTARABINE HUMAN

Organism: Homo sapiens
Source: Enrichr library RummaGEO DrugPerturbations 2025
Set type: genes differentially expressed after treatment with a drug or compound
Resource: https://rummageo.com/

Up-regulated or higher (1073):
AASS, ABCA13, ABCA4, ABCA5, ABCA7, ABCB1, ABCB11, ABCB4, ABCB9, ABCC3, ABCC6, ABCD1, ABCG1, ABCG4, ABHD8, ABLIM3, ACAD11, ACADL, ACBD4, ACHE, ACP5, ACP7, ACSM3, ACSS2, ACSS3,
ACTBL2, ACVR1C, ACVRL1, ADAM22, ADAMTS7, ADAMTSL4, ADAP2, ADAT1, ADCY6, ADD3, ADGRA2, ADGRB1, ADGRB2, ADM2, AFAP1L2, AFF3, AGAP2, AHCYL2, AHSG, AIF1L, AJM1, AK3, AKAP11, AKAP5, ALAD,
ALDH1A3, ALDH3A1, ALG10B, ALOX5, ALPK3, AMACR, ANKRA2, ANKRD1, ANKRD30A, ANKRD34A, ANKRD6, ANO4, APAF1, APH1B, APLP1, APOBEC3C, APOL1, APOL6, AREG, ARHGAP20, ARHGAP42, ARHGEF10L, ARHGEF25, ARHGEF26, ARHGEF33,
ARID4A, ARL5B, ARMC9, ARMCX2, ARMCX3, ARSI, ARVCF, ASAP3, ASTN2, ATOSA, ATOSB, ATP13A3, ATP1A2, ATP8A2, ATRNL1, B3GNT5, B4GALT6, BAIAP3, BBS7, BCL2L1, BDH2, BDKRB2, BEST3, BICC1, BICDL1,
BIVM, BMAL1, BRI3BP, BRME1, BTBD8, BTG2, BTN2A2, C18orf54, C19orf84, C1orf116, C1orf94, C1QL4, C1QTNF2, C1QTNF6, C1S, C2orf72, C7orf57, CA2, CACNA1B, CACNA1G, CACNA1H, CACNA2D4, CACNB3, CACNB4, CACNG6,
CADM1, CAMK2D, CAMK4, CARD14, CARNS1, CASKIN1, CASP1, CASP10, CAVIN2, CBX7, CCDC136, CCDC148, CCDC15, CCDC85A, CCDC92B, CCM2L, CCN3, CCP110, CCPG1, CCRL2, CCSAP, CD109, CD22, CD274, CD34,
CDC42BPG, CDC42EP5, CDC50A, CDCP1, CDH24, CDHR1, CDK18, CDKN2B, CDPF1, CDR2L, CEACAM1, CELF4, CEP120, CEP162, CEP78, CEP97, CERS1, CERS6, CES3, CFAP251, CFAP70, CHD6, CHEK2, CHML, CHRD,
CHRM4, CHRNA1, CHRNA3, CHST1, CHST6, CIMAP1C, CISH, CLASP1, CLDN1, CLIC5, CLSTN2, CLSTN3, CLTCL1, CMBL, CMPK2, CNTNAP3, COG6, COL11A1, COL17A1, COL18A1, COL22A1, COL3A1, COL4A4, COL4A5, COL4A6,
COL9A2, CORIN, CORO1A, CPA5, CPEB4, CPLANE1, CPM, CPNE2, CRAT, CREB3L3, CREG2, CRISPLD1, CRTAC1, CRYBG2, CRYGN, CRYM, CSF2RA, CSGALNACT1, CSMD2, CSMD3, CSPG4, CSPG5, CST2, CSTA, CTNND2,
CTPS2, CYB5R5, CYBRD1, CYGB, CYP2J2, CYRIA, CYTH1, CYTH4, DACT3, DCAF17, DCLK1, DCUN1D3, DDAH1, DDHD1, DDR1, DDR2, DEFB103A, DENND6B, DGKA, DGKK, DHRS3, DHRS7C, DKK1, DMKN, DMRTA1,
DMTN, DMXL1, DNAAF11, DNAH10, DNAH11, DNAH2, DNAJA4, DNAJC18, DNAJC22, DNAJC6, DNASE1, DNASE2, DNMT3L, DOK4, DPY19L4, DPYD, DPYSL2, DRAM1, DRAXIN, DSC3, DSEL, DTX1, DTX3, EBI3, ECM1,
EDNRA, EEIG2, EFNA2, EFNB1, EHHADH, EIF2AK3, ELAVL2, ELOVL7, EMB, EMID1, EMX1, ENO2, ENPP4, ENTHD1, EPAS1, EPB41L4A, EPHA4, EPHB3, EPN3, EPS8L2, ERAP1, ERBB3, EREG, ERFE, ESRP1,
ESYT3, ETV1, ETV5, EXOC5, EYA2, F2RL2, F5, F8, FAM110C, FAM131A, FAM171A2, FAM181B, FAM20C, FAM227A, FAM8A1, FAM9B, FANCI, FASN, FAXC, FBN1, FBXL16, FBXO2, FBXO44, FCGRT, FCHO1,
FCHO2, FDXR, FGD4, FGD6, FGF11, FGF12, FGF13, FGF21, FGFR1, FGFR3, FIBCD1, FIG4, FIGNL2, FKBP14, FKBP9, FLRT1, FLRT3, FLT4, FLYWCH1, FMN1, FMO5, FNDC11, FNDC4, FOXO1, FRRS1,
FRRS1L, FRY, FST, FSTL4, FTCD, FUCA1, FUT1, FUT2, FXYD2, FXYD3, GAA, GABARAPL1, GABRG1, GAL3ST4, GALM, GALNT17, GALNT5, GAS7, GASK1B, GATA6, GBP2, GCGR, GCH1, GDAP1, GDF15,
GDPD1, GFI1, GFPT1, GK5, GKN1, GKN2, GLRB, GLT1D1, GNA15, GOLGA6C, GOLGA8G, GOLGA8M, GOLGA8N, GOLGA8T, GPC5, GPLD1, GPR137C, GPR153, GPR155, GPR180, GPR20, GPR3, GPR37, GPR4, GPRASP2,
GPRC5B, GPRC5C, GPSM1, GRAMD1B, GRAMD1C, GRAMD2B, GRB7, GREB1, GRHL3, GRIA4, GRTP1, GRXCR2, GSDME, GSG1, GSN, GULP1, GXYLT1, HAP1, HAS3, HAUS5, HCLS1, HCN3, HCN4, HDAC11, HECA,
HEPHL1, HES2, HID1, HMX3, HNF1A, HOOK2, HOOK3, HOXA13, HOXB5, HOXB6, HPSE, HS1BP3, HS6ST2, HSD17B14, ICA1L, IFI27L2, IGDCC4, IGFL2, IGLON5, IGSF11, IKZF2, IL11, IL12RB1, IL13RA2, IL1A,
IL20, IL24, IL2RB, ILDR2, INKA2, INPP5D, INSYN1, IPMK, IQGAP2, IQSEC3, IRF8, IRX4, IRX6, ITGA1, ITGA7, ITGA8, ITGAX, ITGB4, ITIH5, IZUMO1R, JAG2, KANK3, KAT2B, KCNC1, KCNG3,
KCNH2, KCNJ10, KCNK1, KCNK6, KCNQ3, KCNU1, KDELR3, KIAA0513, KIAA1614, KIF5C, KIRREL2, KITLG, KLHDC7A, KLK6, KPRP, KRTAP2-3, KRTAP3-1, KYNU, L3MBTL3, LACC1, LAMP3, LAPTM5, LCA5, LCE1B, LCE1F,
LGALS7B, LGALS9C, LGR4, LHX1, LHX2, LHX3, LIMCH1, LINC02798, LMAN1, LMBRD2, LMNB2, LMTK3, LNPEP, LNPK, LOX, LOXHD1, LOXL3, LPAR1, LPAR5, LPIN3, LPL, LPXN, LRATD1, LRATD2, LRCH2,
LRRC3, LRRC75A, LRRCC1, LRRTM4, LTBP1, LTBP3, LTF, LYPD6, LZTS1, LZTS3, MADCAM1, MAGED4, MAGEL2, MAL2, MAML2, MAN1A1, MAN1C1, MANBA, MANSC1, MAP3K10, MAP3K5, MAP4K2, MAP7, MARCHF2, MARCHF3,
MARCO, MATCAP2, MATN2, MBNL2, MCF2L, MCF2L2, MCTP1, MDGA1, MDGA2, MELTF, MGAT4A, MGST2, MIB1, MIMS2, MINDY1, MINDY2, MITF, MLC1, MLLT3, MMP1, MMP12, MMP13, MMP17, MMP19, MNS1,
MOB3B, MOGAT3, MORC4, MOSPD1, MOV10, MOXD1, MPZL2, MRC2, MROH1, MSI1, MTA3, MTCL3, MYCT1, MYEF2, MYH2, MYO1A, MYO3A, MYO6, MYO7A, MYORG, MYRF, MYZAP, NAALAD2, NAB1, NACAD,
NANOS1, NATD1, NBEAL1, NCAM2, NCF2, NCKAP5, NDRG2, NDRG4, NEBL, NECTIN4, NEDD1, NEFM, NEIL3, NES, NFATC4, NGF, NGFR, NHLH2, NIPAL4, NLGN4X, NLRP10, NLRP5, NLRP8, NMNAT2, NMRK2,
NNT, NOD2, NOL4, NOTCH3, NPAP1, NPTX1, NPTXR, NR1I2, NR5A1, NR5A2, NRN1, NRP1, NSG1, NT5DC4, NTF3, NTN1, NTN4, NUDT19, NXPH3, NYAP1, NYNRIN, OAS1, OASL, OBSCN, ODAD3,
OGFRL1, OLFM1, OPCML, OR10A3, ORAI3, OSBPL2, OTOG, OTULINL, P3H2, P4HA3, P4HTM, PABPC4L, PADI3, PADI4, PAG1, PALM, PAPPA2, PAPSS2, PARD6G, PARM1, PARP9, PCDH7, PCDHA4, PCDHGB3, PCOLCE,
PCYOX1, PDE1C, PDE4D, PDE5A, PDE6C, PDE9A, PDGFRL, PDLIM3, PDZD7, PGAP1, PGAP4, PGCKA1, PGF, PGM2L1, PGM5, PGPEP1, PHETA1, PHF7, PHKA1, PHOSPHO1, PHYHIPL, PID1, PIEZO2, PIGV, PIK3AP1,
PIK3R5, PIP4K2C, PITPNM2, PIWIL2, PKHD1, PKMYT1, PKP2, PLA2R1, PLAAT4, PLAC1, PLCB1, PLCB2, PLD5, PLEKHA2, PLEKHA4, PLEKHA6, PLEKHA7, PLEKHF1, PLEKHG1, PLEKHG4B, PLEKHH2, PLIN2, PLIN4, PLPP3, PLS1,
PLSCR4, PLXNB3, PLXNC1, PMP22, PNKD, PNMA2, POLK, POU2F2, PPFIA4, PPL, PPM1D, PPM1E, PPM1H, PPP1R16B, PPP1R1B, PPP1R26, PPP1R3C, PPP1R9A, PPP2R5B, PRICKLE2, PRKAA2, PRKCH, PRKCQ, PRKD2, PRKG1,
PROCA1, PROS1, PROX1, PRR36, PRRG4, PRRT1, PRRT4, PRSS16, PRSS8, PSG2, PSTPIP2, PTGER2, PTGFR, PTK7, PTPRH, PTPRN, PTPRU, PWWP3B, PXMP4, PYGL, QPRT, RAB15, RAB23, RAB27B, RAB29,
RAB37, RAB3A, RAB3B, RAB6B, RAB9B, RADIL, RAET1E, RALGDS, RAP1GAP, RAPGEF3, RAPGEF5, RARB, RASA4B, RASSF2, RASSF6, RASSF9, RB1, RBM11, RBM12B, RBM24, RBM47, RBPMS2, RCAN3, RCBTB1, RDH5,
REEP1, REEP2, RENBP, RET, RFX3, RGMA, RGS9BP, RHBDL2, RHBDL3, RIC3, RINL, RNF128, RNF144B, RNF152, RNF182, RNF215, RNF43, RNFT1, RORA, RPS6KA6, RRAGD, RRM2B, RSPH3, RTKN2, RTL5,
SAA2, SACK1B, SAMD9, SAMD9L, SAMHD1, SANBR, SBK1, SBK2, SCARB2, SCD5, SCEL, SCIN, SCN4B, SDC1, SEC14L2, SECISBP2L, SEL1L3, SELENBP1, SEMA3A, SEMA3B, SEMA3G, SEMA4G, SEPTIN6, SERINC2, SERPINB5,
SESN2, SGCB, SH3BGRL2, SH3BP1, SH3BP2, SH3TC1, SHANK3, SHC2, SHFL, SHISA4, SHISA9, SHMT1, SIM1, SIRT2, SIX4, SLAMF7, SLC14A1, SLC15A3, SLC16A12, SLC16A3, SLC16A7, SLC18A2, SLC22A14, SLC22A17, SLC24A4,
SLC25A29, SLC25A40, SLC25A42, SLC26A2, SLC27A2, SLC2A10, SLC2A11, SLC2A3, SLC30A3, SLC35G2, SLC36A2, SLC37A1, SLC38A3, SLC40A1, SLC44A2, SLC47A1, SLC48A1, SLC4A4, SLC52A1, SLC5A10, SLC5A3, SLC5A5, SLC67A1, SLC6A16, SLC7A8,
SLC9A5, SLIT3, SMARCA1, SMIM10L2B, SMOC1, SMPDL3B, SNCA, SNPH, SNTB1, SNX10, SOCS4, SORT1, SOX2, SP140, SPAM1, SPANXN3, SPINK13, SPIRE2, SPMIP9, SPOCK1, SPRED3, SPRY3, SPSB4, SPTBN4, SPX,
SRCIN1, SRGAP2, SRGN, SRPX2, SRR, SSC4D, SSH3, STARD4, STAU2, STEAP2, STK26, STK31, STOM, STON2, STPG1, STRA6, STRIP2, STYK1, STYX, SUGCT, SULF1, SULF2, SV2A, SVEP1, SYN2,
SYNGR3, SYNPO2L, SYT16, SYT17, SYTL1, SYTL2, SYTL5, TAFA2, TBC1D2, TBC1D8B, TBCEL, TBXA2R, TCEAL2, TCEAL7, TCN2, TCP11L1, TDRD5, TDRD7, TECRL, TENT5A, TENT5C, TEX19, TEX9, TFEB, TGFA,
THAP10, THAP6, THBS4, THNSL2, TLCD4, TLCD5, TLR3, TLR4, TM7SF3, TMC6, TMED8, TMEM107, TMEM151A, TMEM156, TMEM181, TMEM229B, TMEM236, TMEM25, TMEM255A, TMEM255B, TMEM40, TMEM44, TMEM47, TMEM52B, TMEM63B,
TMEM63C, TMEM87B, TMEM8B, TMEM98, TMF1, TMOD2, TMPRSS3, TMT1A, TNFRSF14, TNK2, TOX3, TP53I11, TP53I3, TP53INP1, TP73, TPO, TRABD2A, TRANK1, TRIM15, TRIM2, TRIM3, TRIM38, TRIM45, TRIM5, TRIM62,
TRIML2, TRO, TRPA1, TRPV4, TSPAN1, TSPAN10, TSPAN11, TSPAN7, TTBK2, TTC39A, TTR, UAP1L1, UBA7, UBE2L6, UBE2QL1, UNC13D, USP35, VAMP8, VLDLR, VPS13C, VWA2, VWA5A, VWA5B2, VWA7, WBP2,
WHRN, WIPF1, WIPI1, WSCD1, WSCD2, XAGE3, XDH, XKR8, ZBTB46, ZDHHC11B, ZDHHC15, ZFPM2, ZFYVE1, ZMAT3, ZNF114, ZNF260, ZNF334, ZNF385B, ZNF395, ZNF554, ZNF620, ZNF623, ZNF711

Down-regulated or lower (1421):
AAAS, AAGAB, AAMP, AAR2, AARSD1, AATF, ABCE1, ABCF1, ABCF2, ABCF3, ACSL4, ACTG1, ACTL6A, ACTR1A, ACTR3, ACTR5, ADI1, ADIPOR2, ADISSP, ADRM1, ADSL, ADSS2, AFG3L2, AFMID, AIDA,
AIFM1, AIFM2, AIMP2, AK2, AK8, AKAP1, AKAP8, AKT1S1, ALAS1, ALDH16A1, ALG1, ALG3, ALKBH5, ALKBH8, ALYREF, AMPD2, ANAPC15, ANAPC7, ANKLE2, ANKRD37, ANP32A, ANP32B, ANP32E, ANXA2, ANXA3,
ANXA5, ANXA7, AP1M1, AP4B1, APEX1, APH1A, API5, ARAF, ARF1, ARF6, ARFGAP1, ARFGAP2, ARHGAP11A, ARHGAP19, ARHGDIA, ARIH2, ARL4A, ARL6IP1, ARMC6, ARPC2, ARPC4-TTLL3, ARPC5, ARTN, ATAD3A, ATAD3B,
ATF5, ATF6, ATIC, ATP5F1B, ATP5PB, ATP6V1E2, AURKA, AVEN, AZIN2, B3GALT1, B4GALT2, B4GALT3, B9D2, BACC1, BAG1, BCAR1, BCCIP, BCKDHA, BCL7B, BCLAF1, BCS1L, BFAR, BLCAP, BLMH, BMPR1B,
BMS1, BOD1, BOLA2B, BOP1, BPNT2, BRD7, BTBD3, BUB1, BYSL, BZW1, BZW2, C11orf58, C12orf43, C19orf33, C1QBP, C2orf76, C6orf120, C6orf89, C8orf33, C8orf58, C9orf78, CACTIN, CACUL1, CAMKK1, CAPN15,
CAPN2, CAPZA1, CAPZB, CARD10, CARS1, CAV1, CBLL1, CBX1, CBX8, CC2D1B, CC2D2A, CCAR1, CCDC137, CCDC47, CCDC85C, CCDC86, CCNA2, CCNB1, CCNI, CCNJL, CCNK, CCNY, CCT2, CCT3, CCT4,
CCT5, CCT6A, CCT7, CD44, CDC123, CDC20, CDC25B, CDC42EP1, CDCA8, CDK16, CDK4, CDK5RAP1, CDV3, CEBPZ, CELF1, CENPN, CEP63, CFDP1, CHCHD4, CHD1L, CHMP7, CHRAC1, CHURC1-FNTB, CIAPIN1, CKAP2,
CKS2, CLIC1, CLIC4, CLINT1, CLN6, CLNS1A, CLPTM1L, CLPX, CLUH, CMSS1, CNBP, CNDP2, CNN2, CNN3, CNOT2, CNOT7, CNPPD1, COA1, COA4, COA6, COA7, COA8, COASY, COIL, COL5A3,
COLGALT1, COPS2, COPS3, COPS4, COPS5, COPS7A, COPS7B, COPZ1, COQ2, CORO1C, CORO2B, COTL1, COX20, CPNE1, CPSF6, CRTC2, CS, CSDE1, CSK, CSNK1A1, CSNK2A2, CSTF2, CT45A10, CTBP1, CTDNEP1,
CTDP1, CTDSPL2, CTNNA1, CTNNBL1, CTPS1, CTU2, CUL1, CUL4A, CUTC, CWC25, CWC27, CWF19L2, CXXC1, CYB5R4, CYCS, CYRIB, DAGLB, DARS1, DAZAP1, DAZAP2, DBF4, DCAF13, DCAF4, DCBLD1, DCPS,
DCTD, DCTPP1, DCUN1D5, DDX1, DDX10, DDX18, DDX19A, DDX20, DDX24, DDX27, DDX39A, DDX39B, DDX3X, DDX41, DDX49, DDX51, DDX54, DDX56, DEDD, DENR, DERL1, DERPC, DET1, DEXI, DHCR7,
DHODH, DHRS2, DHX15, DHX29, DHX30, DHX34, DHX35, DHX36, DHX37, DHX9, DIABLO, DIMT1, DIS3L2, DKC1, DLAT, DLGAP3, DLGAP5, DMAC1, DMAC2, DNAAF5, DNAJA1, DNAJA2, DNAJA3, DNAJB12, DNAJB6,
DNAJC11, DNAJC2, DNAJC5, DNAJC7, DNPEP, DNTTIP2, DOHH, DOLPP1, DPAGT1, DPEP2, DPF2, DPH1, DPH2, DPH6, DPP3, DR1, DRAP1, DTD1, DUS1L, DUS2, DUS3L, DUS4L-BCAP29, DUSP7, DYNC1I2, DYNLL2,
DYRK1A, E2F6, EBNA1BP2, EBPL, ECSIT, EED, EEF1AKMT4, EEF2KMT, EFHD2, EFTUD2, EGLN1, EHD1, EIF1AD, EIF2B1, EIF2B4, EIF2B5, EIF2D, EIF2S1, EIF2S3, EIF3B, EIF3D, EIF3G, EIF3J, EIF4A1, EIF4A3,
EIF4E2, EIF4H, EIF5, EIF5AL1, EIF6, EIPR1, ELAC2, ELAVL1, ELOA, ELOVL1, ELP2, ELP3, ELP5, ELP6, EMG1, ENO1, ENTR1, EPC2, EPS15L1, ERI3, ERMAP, ERMARD, ERN1, ERVK3-1, ERVMER34-1,
ETF1, ETS2, EWSR1, EXOC6, EXOSC1, EXOSC10, EXOSC2, EXOSC3, EXOSC5, EXOSC7, EZR, FAM114A2, FAM149B1, FAM20B, FAM78B, FANCC, FARS2, FARSA, FARSB, FASN, FASTKD2, FASTKD5, FBL, FBRSL1, FBXO28,
FCF1, FDFT1, FERMT2, FIZ1, FJX1, FKBP4, FLAD1, FOXD1, FOXJ3, FPGS, FRAT2, FRMD5, FRMD6, FSTL3, FTSJ1, FTSJ3, FUBP1, FUS, FUT8, FXN, G3BP1, G6PC3, GABPB1, GAPDH, GATAD2A,
GATB, GCDH, GCFC2, GET3, GFER, GFM1, GFUS, GGNBP2, GHITM, GIPC1, GLOD4, GLRX5, GLUL, GMEB2, GNB1, GNG12, GNL2, GNL3L, GNPDA1, GNRH2, GORASP2, GOSR1, GPAM, GPAT3, GPAT4,
GPATCH1, GPATCH3, GPATCH4, GPBP1L1, GPN1, GPR132, GPR39, GPS1, GPS2, GRB2, GRID1, GRWD1, GSPT1, GTF2A2, GTF3C2, GTPBP10, GTPBP4, GTPBP6, GUCA1B, GUF1, H2AZ1, H2BC11, H2BC12, H2BC5, H3-3B,
H3-5, H4C15, HACD2, HARS1, HAX1, HCCS, HDAC3, HDAC7, HDAC9, HDDC2, HDGF, HDHD5, HGH1, HIRA, HIRIP3, HMBS, HMGA1, HMGB1, HMGCR, HMGCS1, HMGN1, HMMR, HNRNPA1, HNRNPA2B1, HNRNPA3,
HNRNPAB, HNRNPC, HNRNPD, HNRNPF, HNRNPH1, HNRNPH3, HNRNPK, HNRNPL, HNRNPM, HNRNPR, HNRNPU, HPS4, HSD17B10, HSF1, HSP90AB1, HSPA12B, HSPA8, HSPA9, HSPBP1, HSPD1, HSPE1, HUS1, HYLS1, IARS2, IBA57,
ICE2, IDH3B, IFRD2, IKBKE, ILF2, ILF3, ILK, IMMT, IMP4, IMPDH1, ING5, INPP5A, INSIG1, INTS10, INTS11, INTS12, INTS13, INTS14, INTS15, INTS5, INTS7, INTS9, IPO11, IPO4, IPO5,
IPO7, ITPK1, JMJD8, KARS1, KAT5, KBTBD4, KCMF1, KCNN4, KCTD15, KDM1A, KDM4C, KEAP1, KIF20A, KIFC3, KLF16, KLHDC4, KLHL21, KNOP1, KPNA1, KPNA2, KPNA3, KPNA4, KPNB1, KRTAP11-1, KXD1,
KYAT3, L3MBTL2, LAMB3, LANCL2, LAP3, LARP4B, LAS1L, LDAH, LDHA, LDLRAD3, LIF, LMAN2L, LMNA, LMNB1, LNP1, LOC112694756, LRFN4, LRIG3, LRPPRC, LRR1, LRRC41, LSG1, LSM14A, LTV1, LYAR,
LYSET, M6PR, MACROH2A1, MAD1L1, MAGEA12, MAGEA3, MAGEA4, MAGOHB, MANBAL, MAP2K1, MAP2K3, MAP2K7, MAP7D1, MAPKAP1, MAPKAPK2, MAPRE1, MARS1, MARS2, MATR3, MAX, MAZ, MB21D2, MCAT, MCCC2, MCL1,
MCM3, MCM5, MCM6, MCM7, MCMBP, MCRIP1, MCRS1, MECR, MED15, MED16, MED24, MED28, MEMO1, MEPCE, METAP1, METAP1D, METAP2, METTL1, METTL13, METTL16, MGAT5B, MID1IP1, MIMS1, MIS18BP1, MIX23,
MKRN2, MLLT1, MLST8, MMAB, MOGAT1, MOGAT2, MON1A, MORF4L2, MPHOSPH10, MRFAP1, MRM3, MRPL1, MRPL12, MRPL15, MRPL20, MRPL21, MRPL3, MRPL35, MRPL38, MRPL39, MRPL45, MRPL49, MRPL9, MRPS10, MRPS18B,
MRPS2, MRPS22, MRPS24, MRPS27, MRPS7, MRRF, MRTO4, MSANTD3, MSL3, MSRB3, MTCH2, MTDH, MTHFD1L, MTIF3, MTPAP, MYBBP1A, MYC, NAA15, NAA20, NAA25, NAA35, NAA60, NACA, NADK, NARS2,
NAT10, NCBP1, NCBP2, NCLN, NCOA5, NDC1, NDUFAB1, NDUFAF1, NDUFAF2, NDUFS4, NEIL2, NEK6, NELFB, NELFCD, NFKB1, NFKBIA, NFKBIB, NFYA, NFYC, NGDN, NGRN, NHEJ1, NHP2, NIP7, NIPSNAP2,
NKAPD1, NLE1, NLN, NME6, NME7, NMT1, NOB1, NOC2L, NOC3L, NOC4L, NOG, NOL10, NOL6, NOLC1, NONO, NOP14, NOP16, NOP2, NOP56, NOP58, NPM1, NPM3, NPR2, NPRL3, NR1D2,
NR1H2, NRAS, NRBP1, NRF1, NSA2, NSDHL, NSFL1C, NSMAF, NSRP1, NSUN2, NTMT1, NUBP2, NUCKS1, NUDT15, NUDT3, NUP107, NUP35, NUP93, NUS1, OGFOD1, OGFOD3, ORC5, OXNAD1, OXSM, P3H4,
PA2G4, PABPC1, PABPC4, PAF1, PAFAH1B1, PAGR1, PAK1IP1, PAK4, PALS2, PARK7, PARL, PARPBP, PARVA, PCBP2, PCCB, PCIF1, PDAP1, PDCD2L, PDCD5, PDCL3, PDF, PDHB, PDSS1, PDSS2, PEA15,
PEF1, PELP1, PES1, PEX14, PEX19, PEX5, PFDN1, PGAM4, PGAM5, PGK1, PHAX, PHB1, PHB2, PHF14, PHF19, PHF23, PHF5A, PI3, PIAS4, PIGU, PIK3R4, PIM3, PINX1, PITPNB, PKDCC,
PKM, PLAA, PLAAT1, PLEKHA3, PLIN4, PLK1, PLK2, PLK4, PLS3, PMEPA1, PMM2, PMPCA, PNKD, PNO1, PNPT1, POFUT1, POLD2, POLDIP2, POLE3, POLR1B, POLR1D, POLR1G, POLR2B, POLR2C, POLR2E,
POLR2J, POLR3B, POLR3C, POLR3D, POLR3E, POLR3G, POLR3H, POLRMT, POTEF, PPAN-P2RY11, PPIF, PPIH, PPIL1, PPM1G, PPP1CC, PPP1R14B, PPP1R8, PPP2CA, PPP2R1A, PPP2R2A, PPP2R3C, PPP4R1, PPP4R3B, PPP6R1, PPT1,
PPTC7, PQBP1, PRCC, PRDX1, PRELID1, PRKAG1, PRKRIP1, PRLR, PRMT1, PRMT3, PRMT5, PRMT6, PRPF19, PRPF3, PRPF38A, PRPF40A, PRPS1L1, PRR22, PRR3, PSMA4, PSMA5, PSMA6, PSMA7, PSMB6, PSMB7,
PSMC1, PSMC2, PSMC4, PSMC5, PSMC6, PSMD1, PSMD11, PSMD13, PSMD14, PSMD2, PSMD3, PSMD4, PSMD6, PSMD7, PSMD8, PSME3, PSMF1, PSPC1, PSRC1, PTBP1, PTDSS1, PTGES2, PTMA, PTP4A2, PTPN2,
PTS, PTTG1IP, PTX3, PUF60, PUM2, PUM3, PUS1, PUS7, PWP1, PWP2, PYCR1, PYCR3, PYDC1, QRSL1, QTMAN, QTRT2, RAB10, RAB14, RAB1A, RAB1B, RAB35, RAB5C, RAB7A, RAB8A, RABEPK,
RABL2B, RABL3, RACK1, RAD18, RAD23A, RAD23B, RAI1, RAN, RANBP1, RANBP3, RARS1, RBBP7, RBIS, RBM10, RBM12, RBM14-RBM4, RBM19, RBM22, RBM26, RBM28, RBM3, RBM4, RBM8A, RBMS1, RBMX,
RCC1, RCC1L, RCC2, RCL1, RDH11, RELB, REPIN1, REXO1, REXO4, RFFL, RFT1, RHOA, RIC8A, RINT1, RIOK1, RIOK2, RIOX2, RITA1, RMP64, RNASE1, RNASE3, RNF126, RNF139, RNF141, RNF145,
RNF216, RNF220, RNF4, RNF7, RP9, RPF1, RPF2, RPGR, RPL11, RPL14, RPL22, RPL26L1, RPL27, RPL36AL, RPL38, RPL5, RPL6, RPL7L1, RPL9, RPP30, RPRD1A, RPS10-NUDT3, RPS14, RPS17, RPS19BP1,
RPS23, RPS6KA4, RPS6KB1, RPUSD2, RPUSD4, RRP12, RRP15, RRP1B, RRP7A, RRP8, RRP9, RRS1, RSAD1, RSL1D1, RSL24D1, RSRC1, RSU1, RTCB, RTN4IP1, RUFY1, RUMY2, RUMY3, RUVBL1, RUVBL2, RXRB,
RYK, SAAL1, SACK1D, SAE1, SAFB, SAFB2, SAP18, SAPCD2, SARS2, SART1, SART3, SAYSD1, SCAMP2, SCFD2, SCO2, SDAD1, SDC4, SDHB, SEC23IP, SECISBP2, SEH1L, SENP3, SEPHS1, SEPTIN2, SERBP1,
SET, SF1, SF3A3, SF3B1, SF3B2, SFPQ, SFSWAP, SFXN1, SFXN2, SGO2, SGTA, SH2D5, SH3GL1, SHB, SHISA5, SHLD2, SHMT2, SHQ1, SIGMAR1, SKIC2, SKP1, SLC16A1, SLC16A9, SLC19A1, SLC20A2,
SLC25A13, SLC25A21, SLC25A22, SLC25A26, SLC25A5, SLC29A1, SLC2A1, SLC35B1, SLC35F2, SLC35H1, SLC39A11, SLC43A2, SLC4A1AP, SLC5A6, SLC7A5, SLC7A6OS, SLC9B2, SLCO4A1, SLTM, SLX9, SMAD2, SMARCA5, SMARCB1, SMARCD1, SMARCE1,
SMC3, SMIM20, SMU1, SMYD2, SMYD5, SNAPC5, SND1, SNIP1, SNRPD2, SNRPD3, SNU13, SNUPN, SNW1, SNX11, SNX12, SORD, SOX12, SP3, SP8, SPA17, SPOP, SPRYD3, SQLE, SRF, SRFBP1,
SRMS, SRP68, SRRT, SRSF1, SRSF2, SRSF3, SRSF4, SRSF6, SRSF7, SRXN1, SSBP1, SSNA1, SSRP1, SSU72, STARD7, STEEP1, STK11IP, STK24, STOML1, STX18, STX4, SUGP1, SUMO2, SUPT4H1, SUPV3L1,
SURF6, SUV39H1, SVBP, SYDE1, SYMPK, SYNCRIP, SZRD1, TADA2A, TAF12, TAF4B, TAF5L, TAF6L, TARBP2, TARDBP, TARS1, TARS2, TAS1R3, TATDN1, TBCE, TBL2, TBL3, TCEA1, TCF25, TCP1, TCTA,
TDG, TEAD4, TEX10, TFAM, TFAP4, TFB2M, TFCP2, TFIP11, TGIF2, TGM3, THADA, THAP12, THEM4, THG1L, THOC6, THUMPD1, TIMCC, TIMM10, TIMM22, TIMM23, TIMM44, TIMM50, TKT, TLCD1, TLNRD1,
TM9SF3, TMA16, TMBIM6, TMED1, TMED2, TMEM109, TMEM11, TMEM115, TMEM126A, TMEM168, TMEM18, TMEM183A, TMEM203, TMEM204, TMEM208, TMEM250, TMEM39B, TMEM43, TMEM50A, TMEM87A, TMX2, TNFRSF9, TOE1, TOMM20, TOMM22,
TOMM40, TOMM5, TOMM6, TOMM70, TOP1, TOP1MT, TP53, TP53RK, TPM1, TPM3, TPM4, TRA2B, TRAF1, TRAP1, TRAPPC2L, TRDMT1, TRIM27, TRIM28, TRIM41, TRIM65, TRIP10, TRIP13, TRIP4, TRMO, TRMT5,
TRMT61A, TRMU, TRUB2, TSR1, TSR2, TTC1, TTC27, TTC4, TTF1, TTK, TUBA1B, TUBA1C, TUBB, TUBB6, TUBGCP2, TUBGCP3, TWF1, TXNDC12, TXNDC5, TXNL1, TXNRD1, TYW2, U2AF2, U2SURP, UAP1,
UBA2, UBE2D3, UBE2N, UBE2R2, UBE2V1, UBE2Z, UBIAD1, UBL4A, UBP1, UBQLN1, UBTF, UBXN8, UCK2, UCMA, UFC1, ULBP3, ULK3, UNG, UQCRC2, URI1, URM1, USF1, USF2, USP15, USP21,
USP3, USP32, USP39, USP5, UTP14A, UTP15, UTP18, UTP25, UTP3, UTP4, UTP6, VAC14, VARS1, VASP, VAV1, VCF1, VCP, VDAC1, VDAC2, VDAC3, VIM, VPS35, VPS72, VRK2, VTA1,
WBP11, WDR1, WDR12, WDR13, WDR18, WDR3, WDR33, WDR4, WDR43, WDR45B, WDR46, WDR6, WDR70, WDR74, WDR75, WDR77, WIZ, WRNIP1, WT1, WTAP, XAGE1A, XPO1, XPO4, XPOT, XRCC5,
XRCC6, XRN2, YARS1, YARS2, YBX1, YJU2, YRDC, YTHDF1, YWHAB, YWHAE, YWHAG, YWHAH, YWHAQ, YWHAZ, YY1, YY1AP1, ZBTB12, ZBTB2, ZC3H15, ZC3H3, ZCCHC7, ZCRB1, ZDHHC18, ZFP36L1, ZFP36L2,
ZFX, ZNF134, ZNF140, ZNF143, ZNF146, ZNF207, ZNF22, ZNF263, ZNF35, ZNF511, ZNF598, ZNF622, ZNF639, ZNF784, ZNF787, ZNG1A, ZNG1B, ZNRD2, ZPR1, ZYX, ZZZ3

Study: GSE153871
